Organism: Homo sapiens
Source: Enrichr library LINCS L1000 Chem Pert Consensus Sigs
Set type: genes differentially expressed after treatment with a drug or compound
Resource: https://maayanlab.cloud/sigcom-lincs/#/Download

Up-regulated or higher (248):
ACAT1, ADIRF, AGR2, AGRN, AK1, AK4, AKAP1, AKAP9, ALB, ALDH1A1, ALDOB, ALOX5AP, ANO1, ANPEP, ANXA9, AP1G2, APOBEC3A, APOD, ARHGDIB, ARID1A, ASXL2, ATP2A3, ATP8B1, BGN, BIN1,
BPHL, BRD3, CA12, CACNA2D2, CACNG4, CALML3, CCL4, CD9, CDC45, CDH1, CDH11, CDK1, CFD, CFP, CHD7, CILP, CKB, COL16A1, COL18A1, COMP, CORO1A, CRISPLD2, CRYBG1, CSPP1, CST6,
CST7, CX3CL1, CX3CR1, CYP4B1, DDAH1, DEFB1, DFFA, DGKZ, DKK1, DLD, DLK1, DLX5, DNAAF1, DNMBP, DSG1, DYNLT1, E2F3, EED, EFHD1, EGR3, EIF1AX, ELN, ENC1, EPB41L4B, EPCAM,
ESR1, EZR, FABP1, FABP5, FASN, FASTKD3, FBLN1, FBP1, FBXW12, FCER1G, FHOD3, FLG, FOXO1, GAA, GALC, GALNT6, GLUD1, GNA11, GNA13, GSE1, GSTM3, GSTP1, GYG1, HAT1, HBB,
HDAC1, HIC2, HIP1, HOPX, HOXC10, HOXC6, ICAM1, ICE1, IDH2, IGFBP2, ITGBL1, JAM3, JMJD6, KRT1, KRT15, KRT23, KRT7, LAMP1, LCP1, LPCAT1, LSM5, MAOB, MAPT, MARCKSL1, MBP,
MCF2L, MDK, MGLL, MID1, MOAP1, MTERF3, MX2, MXRA7, MYB, MYH11, MYO5C, NAT10, NAV2, NBEAL2, NBPF10, NCOR2, NDUFS6, NEDD9, NFATC3, NKG7, NOTCH1, NPIPB3, NPR3, NTRK2, ORM1,
OSR2, PAPSS2, PCGF2, PDCD4, PDGFRA, PDZK1, PEG10, PEG3, PELI1, PENK, PI4KA, PIP4K2B, PLA1A, PLAAT3, PLAC8, PLBD1, PLK1, PLXNA1, PPFIBP2, PPP2R1B, PROM1, PRPF4, PRSS8, PTGIS, PTN,
PTP4A3, PTPN1, PTPRE, PTX3, PUDP, PUS7, RAB11FIP1, RAB20, RASSF2, RBPJ, RPS6KA2, SCGB2A1, SCNN1A, SEC16A, SELENBP1, SEMA4C, SEMA5A, SERPINA1, SETBP1, SH3TC1, SLC12A7, SLC16A5, SLC16A6, SLC1A4, SLC38A1,
SLC5A6, SLC7A1, SLIT2, SMC1A, SOCS1, SORL1, SOSTDC1, SPINK1, SULF1, SULT1A1, SYNJ2, TACSTD2, TAGLN, TATDN2, TBP, TENT4A, TFF1, TFF3, TLR4, TMEM127, TMEM131, TMEM176B, TNS3, TPPP3, TPSAB1,
TPSB2, TRIM28, TRPS1, TRRAP, TSPAN4, TTC39A, TUBB2A, TUBB2B, TXN, TXNDC9, VDR, VTCN1, XCL1, ZBTB18, ZC2HC1A, ZDHHC11, ZMIZ1, ZNF160, ZNF264, ZNF551, ZNF586, ZNF587, ZNF652

Down-regulated or lower (246):
BANK1, CCR2, BTBD3, UGT2B28, CPE, STUB1, PITPNC1, PLCB4, NTS, RFNG, CCND2, HMG20B, EIF1AY, CRELD2, TGFBI, ARL6IP5, DSE, ASAP2, ECHS1, ANXA1, REEP5, FAXDC2, CAV2, ELK3, TSPYL1,
HEBP2, SV2B, KYNU, RBM34, NTAN1, NRIP1, PSMB9, CACNB2, P2RX5, GRIA2, SPSB3, PFKP, CDKN2C, PRKD3, SERPINI1, ABCC4, PCDH9, ITGA6, SCG5, MAP3K5, PRDX4, PITX1, TP53I3, TKT, GPX3,
MSLN, AIDA, RELN, MAN2A1, CCNB1, MAP7, PURA, PGAM1, CBLB, PCNA, LMBRD1, DSG3, MFSD1, MMP9, CP, PRKACB, TDO2, TBC1D9B, HLA-G, CPB1, WDR45, ANXA6, PRNP, GPX1, PTTG1,
NMRK1, MGST2, AQP3, STAM, CTNNB1, DNAJC9, GNAS, CNPY3, HSPA6, FXYD5, SMOX, KDM5D, CASK, FAM131A, ADAMTS1, CYP2A6, DEXI, HACD1, SFRP1, CCNG1, CLIC4, SPRED2, DNAJA3, SNX5, LYZ,
GALNT7, PSMD2, TSC22D1, VAMP1, CD59, CD44, PLK2, OXR1, NAB1, CXCL5, MRPS16, EGFL6, SPATS2L, AP2M1, CACNA1A, IKZF1, PANK2, CAPRIN2, S100P, TTC1, UBE2I, THOC7, NSA2, CFB, ENO2,
VSNL1, ASPH, RNASE6, COQ8A, TES, RND3, SNRNP25, PRUNE2, TRMT112, KRT81, IPO13, KRT6A, IDH3B, ZBTB38, LMO4, SLC39A14, PCSK1, TNFRSF12A, AHNAK, COL15A1, BTN3A2, TOP1, PHLDA1, UBE2E3, ANXA5,
CTDSPL, MRPS27, PIP5K1B, CST3, NEU1, C3, NR2F6, OPN3, CNIH1, DDRGK1, PIGB, NEK7, GUCY1A1, CLGN, UBE2E1, TSPAN3, SLC38A2, ADAMTS5, RASA1, CTSA, SERPINE2, BCL6, ADGRG2, MOCOS, EHBP1,
ITM2A, NFKBIB, CDC25B, FMO3, ITGB4, CTSF, MKKS, MSL1, RBCK1, IL6, PON2, MCOLN1, TRAPPC3, F5, MAOA, PLA2G4C, TMEM230, MBD2, CHI3L2, RNF130, CAV1, PNRC1, CXCL13, CARHSP1, FOXD1,
RAD23B, AKR1C2, SNAI2, CKS2, GADD45A, PLEK2, AKR1C1, SERPINB5, CXCL10, ITPRID2, PLSCR1, LXN, SLPI, ALDH1A3, COMMD10, CLDN7, TENT5A, SDC2, TYMS, MEIS1, BAG3, SH3BGRL, MXI1, SNAP25, SPCS1,
SHC1, EPHB2, FHL1, PDIA3, PRDX2, CLDN1, PLOD2, GAS1, ADAM28, GCLC, LPAR6, HBE1, NPY1R, SSBP2, TJP1, IARS2, TSPAN6, TMED9, ETV5, PHF1, DNM1L

Set: Isoflupredone
